# Tadalafil_SW 1088

Organism: Homo sapiens
Source: Harmonizome dataset Tahoe Therapeutics Tahoe 100M Perturbation Atlas
Set type: drug perturbation
Association: gene-drug perturbation associations by differential expression of gene following drug perturbation
Measurement: gene expression by RNA-seq

Tadalafil perturbation in SW 1088 cell line (Tahoe Therapeutics)

Increased expression (100):
COL6A3, IGFBP3, NRXN3, ZC3HAV1, VEGFC, ERRFI1, PRELID2, GBE1, COG5, ITGA2, PRSS23, TRIO, TNS3, TOP2A, ZBTB20, CDH13, TFPI, CENPF, APOLD1, PSD3, CDK13, ITGA3, CXCL8, BRIP1, ARL6IP1,
SND1, ABCA1, MACF1, COL5A1, DNAH11, PTPN12, TUT4, ZSWIM6, SCLT1, SDK1, F3, TPM1, YEATS2, RABGEF1, WNT5A, NIPBL, SMYD3, DPYD, SEMA5A, ANLN, ANO6, TIMP3, N4BP2L2, ATXN1, CCDC14,
SEC24A, HUWE1, AHR, FAM20C, BIRC3, KAZN, HIPK2, EIF4G3, ARB2A, LAMC1, ITCH, LPP, HOOK2, ATG7, BIRC6, KDM6A, HNRNPA2B1, AKAP9, EIF4B, THBS1, SLC30A7, MMAB, SMG1, STARD13, SRPK2,
RNF145, BNIP3L, COL6A2, PRICKLE2, CCNB1, TGFB2, PDXDC1, NLN, NAV1, TRRAP, BTRC, MYH9, PDIA5, CYP1B1, KIDINS220, AOPEP, BRD10, RAI14, TARS1, NOTCH2, MAP3K5, KDELR2, CUL1, XRN1, ITPR1

Decreased expression (100):
- GAPDH (glyceraldehyde-3-phosphate dehydrogenase)
- MT2A (metallothionein 2A)
- VIM (vimentin)
- TMSB10 (thymosin beta 10)
- SPARC (secreted protein acidic and cysteine rich)
- HSP90B1 (heat shock protein 90 beta family member 1)
- HLA-B (major histocompatibility complex, class I, B)
- PTMA (prothymosin alpha)
- STC1 (stanniocalcin 1)
- FTL (ferritin light chain)
- HSPA5 (heat shock protein family A (Hsp70) member 5)
- B2M (beta-2-microglobulin)
- WSB1 (WD repeat and SOCS box containing 1)
- H3-3B (H3.3 histone B)
- S100A6 (S100 calcium binding protein A6)
- TPT1 (tumor protein, translationally-controlled 1)
- RPLP1 (ribosomal protein lateral stalk subunit P1)
- RBPJ (recombination signal binding protein for immunoglobulin kappa J region)
- ADM (adrenomedullin)
- SDC4 (syndecan 4)
- RPS6 (ribosomal protein S6)
- ITGB1 (integrin subunit beta 1)
- RPL11 (ribosomal protein L11)
- ENO1 (enolase 1)
- NAMPT (nicotinamide phosphoribosyltransferase)
- LOC112694756 (uncharaterized LOC112694756)
- HLA-C (major histocompatibility complex, class I, C)
- SERPINE1 (serpin family E member 1)
- EEF2 (eukaryotic translation elongation factor 2)
- ERO1A (endoplasmic reticulum oxidoreductase 1 alpha)
- RPS24 (ribosomal protein S24)
- CCNI (cyclin I)
- PDE10A (phosphodiesterase 10A)
- FMNL2 (formin like 2)
- PNRC1 (proline rich nuclear receptor coactivator 1)
- RPL36 (ribosomal protein L36)
- PABPC1 (poly(A) binding protein cytoplasmic 1)
- ZFAND3 (zinc finger AN1-type containing 3)
- RPS8 (ribosomal protein S8)
- RPS19 (ribosomal protein S19)
- PRRC2C (proline rich coiled-coil 2C)
- RPL26 (ribosomal protein L26)
- LGALS1 (galectin 1)
- CRIM1 (cysteine rich transmembrane BMP regulator 1)
- S100A9 (S100 calcium binding protein A9)
- SLC2A3 (solute carrier family 2 member 3)
- HLA-A (major histocompatibility complex, class I, A)
- ASPH (aspartate beta-hydroxylase)
- UBC (ubiquitin C)
- SEPTIN7 (septin 7)
- EIF1 (eukaryotic translation initiation factor 1)
- MAP1B (microtubule associated protein 1B)
- ALCAM (activated leukocyte cell adhesion molecule)
- MATR3 (matrin 3)
- EGR1 (early growth response 1)
- PFN1 (profilin 1)
- RACK1 (receptor for activated C kinase 1)
- RPL23 (ribosomal protein L23)
- GPC6 (glypican 6)
- YBX1 (Y-box binding protein 1)
- MARCKS (myristoylated alanine rich protein kinase C substrate)
- DYNC1I2 (dynein cytoplasmic 1 intermediate chain 2)
- LMNA (lamin A/C)
- RPS12 (ribosomal protein S12)
- RPL28 (ribosomal protein L28)
- P4HA1 (prolyl 4-hydroxylase subunit alpha 1)
- ADAM9 (ADAM metallopeptidase domain 9)
- RPL7 (ribosomal protein L7)
- TNFRSF10B (TNF receptor superfamily member 10b)
- NFAT5 (nuclear factor of activated T cells 5)
- LOX (lysyl oxidase)
- DDIT4 (DNA damage inducible transcript 4)
- CBX3 (chromobox 3)
- PSMA7 (proteasome 20S subunit alpha 7)
- CD44 (CD44 molecule (IN blood group))
- CALR (calreticulin)
- QKI (QKI, KH domain containing RNA binding)
- POTEF (POTE ankyrin domain family member F)
- MT1X (metallothionein 1X)
- PDIA3 (protein disulfide isomerase family A member 3)
- TMEM158 (transmembrane protein 158)
- IRF1 (interferon regulatory factor 1)
- RBM39 (RNA binding motif protein 39)
- EIF3H (eukaryotic translation initiation factor 3 subunit H)
- RPL12 (ribosomal protein L12)
- CALU (calumenin)
- RPS4X (ribosomal protein S4 X-linked)
- CALM1 (calmodulin 1)
- ANXA2 (annexin A2)
- ANXA1 (annexin A1)
- ATP5F1E (ATP synthase F1 subunit epsilon)
- LUC7L3 (LUC7 like 3 pre-mRNA splicing factor)
- RICTOR (RPTOR independent companion of MTOR complex 2)
- P4HA2 (prolyl 4-hydroxylase subunit alpha 2)
- WTAP (WT1 associated protein)
- MAP1LC3B (microtubule associated protein 1 light chain 3 beta)
- HSP90AA1 (heat shock protein 90 alpha family class A member 1)
- RPL37A (ribosomal protein L37a)
- FOSL1 (FOS like 1, AP-1 transcription factor subunit)
- SPDYA (speedy/RINGO cell cycle regulator family member A)
